Imiquimod (maleate)_BT-474
Homo sapiens, Harmonizome dataset Tahoe Therapeutics Tahoe 100M Perturbation Atlas

Imiquimod (maleate) perturbation in BT-474 cell line (Tahoe Therapeutics)

Set type: drug perturbation
Association: gene-drug perturbation associations by differential expression of gene following drug perturbation
Measurement: gene expression by RNA-seq

Increased expression (100):
NCOA3 PDLIM5 DTNA STAT1 DSCAM LARGE1 GRB10 CEP250 ELOVL5 VMP1 PPP6R3 HSP90AB1 HNRNPA2B1 UNC13B MSI2 INPP4B HSPA8 MACF1 LPP MDM2 KIF16B ANLN UBR5 UQCC1 FHIP1A
NAALADL2 ACSS2 ENAH SYNE2 PACSIN2 RAD51B TRPC4AP ZNF292 ARID4B MYH9 GBE1 SMG1 SHANK2 USP53 IMMP2L PRELID2 RPL4 TENM2 ACSL3 TBL1X EZH2 PRLR SAMD4A FGF13 GPC6
CTNNA1 EEF1A1 VCL KDM6A ATP13A3 NPM1 PLSCR2 LRPPRC PUM2 NRIP1 SPATA13 RABGEF1 CCNY ARIH1 HMGCS1 NAA25 EIF2AK2 CUL3 RASA2 POLD3 ARHGAP26 BTAF1 ITPR1 CCNL1 PPP1R15A
MAPK8 PPME1 KAZN SRSF1 ECT2 ZFHX3 SCFD1 ST8SIA6 VCP SLC22A23 ATAD2 RCOR1 AHCTF1 EXOC4 PBX1 MYL6 DNAJC5 SMCHD1 TPD52 ADAR SPAG9 NCAPG2 PPP1R13B PLSCR1 AFF3

Decreased expression (100):
- RPL23 (ribosomal protein L23)
- FTH1 (ferritin heavy chain 1)
- RPL19 (ribosomal protein L19)
- ASPH (aspartate beta-hydroxylase)
- CALM1 (calmodulin 1)
- PABPC1 (poly(A) binding protein cytoplasmic 1)
- YWHAB (tyrosine 3-monooxygenase/tryptophan 5-monooxygenase activation protein beta)
- GAPDH (glyceraldehyde-3-phosphate dehydrogenase)
- SCD (stearoyl-CoA desaturase)
- ERBB2 (erb-b2 receptor tyrosine kinase 2)
- ITGA3 (integrin subunit alpha 3)
- ABCC3 (ATP binding cassette subfamily C member 3)
- RARRES1 (retinoic acid receptor responder 1)
- ACACA (acetyl-CoA carboxylase alpha)
- CATSPERB (catsper channel auxiliary subunit beta)
- MT2A (metallothionein 2A)
- TMSB10 (thymosin beta 10)
- SLC38A1 (solute carrier family 38 member 1)
- S100A8 (S100 calcium binding protein A8)
- LASP1 (LIM and SH3 protein 1)
- CCND1 (cyclin D1)
- CCNI (cyclin I)
- ACTG1 (actin gamma 1)
- MLLT6 (MLLT6, PHD finger containing)
- ST3GAL1 (ST3 beta-galactoside alpha-2,3-sialyltransferase 1)
- S100A9 (S100 calcium binding protein A9)
- MARCKS (myristoylated alanine rich protein kinase C substrate)
- THSD4 (thrombospondin type 1 domain containing 4)
- SERPINA3 (serpin family A member 3)
- SMYD3 (SET and MYND domain containing 3)
- CDK12 (cyclin dependent kinase 12)
- PRRC2C (proline rich coiled-coil 2C)
- CYP1B1 (cytochrome P450 family 1 subfamily B member 1)
- SERPINB4 (serpin family B member 4)
- SERPINB3 (serpin family B member 3)
- NTN4 (netrin 4)
- GDPD1 (glycerophosphodiester phosphodiesterase domain containing 1)
- KRT19 (keratin 19)
- NCOA6 (nuclear receptor coactivator 6)
- RPL35A (ribosomal protein L35a)
- LOC112694756 (uncharaterized LOC112694756)
- LDHA (lactate dehydrogenase A)
- PIK3R3 (phosphoinositide-3-kinase regulatory subunit 3)
- S100A14 (S100 calcium binding protein A14)
- RIMS2 (regulating synaptic membrane exocytosis 2)
- ANXA2 (annexin A2)
- MMP24OS (MMP24 opposite strand)
- NCOA7 (nuclear receptor coactivator 7)
- RNF19A (ring finger protein 19A, RBR E3 ubiquitin protein ligase)
- SEMA3C (semaphorin 3C)
- NUCKS1 (nuclear casein kinase and cyclin dependent kinase substrate 1)
- NDRG1 (N-myc downstream regulated 1)
- LOC102724023 (glutamine amidotransferase class 1 domain containing 3B)
- SMIM14 (small integral membrane protein 14)
- TC2N (tandem C2 domains, nuclear)
- TMC5 (transmembrane channel like 5)
- SDC4 (syndecan 4)
- UGCG (UDP-glucose ceramide glucosyltransferase)
- POTEF (POTE ankyrin domain family member F)
- GATA3 (GATA binding protein 3)
- MYL12B (myosin light chain 12B)
- AREG (amphiregulin)
- PKM (pyruvate kinase M1/2)
- PPDPF (pancreatic progenitor cell differentiation and proliferation factor)
- PHLDB2 (pleckstrin homology like domain family B member 2)
- WSB1 (WD repeat and SOCS box containing 1)
- GPRC5A (G protein-coupled receptor class C group 5 member A)
- RPLP1 (ribosomal protein lateral stalk subunit P1)
- CD55 (CD55 molecule (Cromer blood group))
- FNDC3A (fibronectin type III domain containing 3A)
- VAV3 (vav guanine nucleotide exchange factor 3)
- PFN1 (profilin 1)
- EGR1 (early growth response 1)
- ANKRD12 (ankyrin repeat domain 12)
- ZNF217 (zinc finger protein 217)
- KIF5B (kinesin family member 5B)
- SEPTIN9 (septin 9)
- FADS2 (fatty acid desaturase 2)
- DDX17 (DEAD-box helicase 17)
- SRCIN1 (SRC kinase signaling inhibitor 1)
- ERO1A (endoplasmic reticulum oxidoreductase 1 alpha)
- GNAS (GNAS complex locus)
- ATP1B1 (ATPase Na+/K+ transporting subunit beta 1)
- ASCC3 (activating signal cointegrator 1 complex subunit 3)
- GGNBP2 (gametogenetin binding protein 2)
- OSMR (oncostatin M receptor)
- TMEM45B (transmembrane protein 45B)
- FTL (ferritin light chain)
- PSMD3 (proteasome 26S subunit, non-ATPase 3)
- TNIK (TRAF2 and NCK interacting kinase)
- FASN (fatty acid synthase)
- TPT1 (tumor protein, translationally-controlled 1)
- RPLP0 (ribosomal protein lateral stalk subunit P0)
- LMAN1 (lectin, mannose binding 1)
- CDH15 (cadherin 15)
- FAT1 (FAT atypical cadherin 1)
- PTPRF (protein tyrosine phosphatase receptor type F)
- RPL8 (ribosomal protein L8)
- S100A6 (S100 calcium binding protein A6)
- RPS3 (ribosomal protein S3)
